# BRD-A09984573_CD 01333_VCAP_6.0_h_10.0_um

Organism: Homo sapiens
Source: Harmonizome dataset LINCS L1000 CMAP Signatures of Differentially Expressed Genes for Small Molecules
Set type: small molecule perturbation
Association: gene-small molecule associations by differential expression of gene following small molecule perturbation
Measurement: gene expression by L1000 assay

Increased expression (37):
- HMOX1 (heme oxygenase 1)
- TSPYL5 (TSPY like 5)
- HSPA8 (heat shock protein family A (Hsp70) member 8)
- DSP (desmoplakin)
- DDX17 (DEAD-box helicase 17)
- UGDH (UDP-glucose 6-dehydrogenase)
- SQSTM1 (sequestosome 1)
- KIF14 (kinesin family member 14)
- EPHX1 (epoxide hydrolase 1)
- SLC12A2 (solute carrier family 12 member 2)
- HBB (hemoglobin subunit beta)
- FTH1 (ferritin heavy chain 1)
- MAPK1IP1L (mitogen-activated protein kinase 1 interacting protein 1 like)
- AKR1C1 (aldo-keto reductase family 1 member C1)
- NRN1 (neuritin 1)
- TKT (transketolase)
- CEBPB (CCAAT enhancer binding protein beta)
- MDK (midkine)
- PIR (pirin)
- NQO1 (NAD(P)H quinone dehydrogenase 1)
- ANPEP (alanyl aminopeptidase, membrane)
- DNAJB1 (DnaJ heat shock protein family (Hsp40) member B1)
- HSPH1 (heat shock protein family H (Hsp110) member 1)
- PRKAR2B (protein kinase cAMP-dependent type II regulatory subunit beta)
- ID1 (inhibitor of DNA binding 1)
- HSPA6 (heat shock protein family A (Hsp70) member 6)
- AKR1C2 (aldo-keto reductase family 1 member C2)
- HMGA1 (high mobility group AT-hook 1)
- TXNRD1 (thioredoxin reductase 1)
- MAFB (MAF bZIP transcription factor B)
- 1060P11.3
- PEX11A (peroxisomal biogenesis factor 11 alpha)
- GCLM (glutamate-cysteine ligase modifier subunit)
- CYP1B1 (cytochrome P450 family 1 subfamily B member 1)
- NRIP1 (nuclear receptor interacting protein 1)
- HSPA1A (heat shock protein family A (Hsp70) member 1A)
- TSPAN7 (tetraspanin 7)

Decreased expression (15):
- ABCA1 (ATP binding cassette subfamily A member 1)
- CAPN3 (calpain 3)
- CPA3 (carboxypeptidase A3)
- CXCR4 (C-X-C motif chemokine receptor 4)
- CYP4B1 (cytochrome P450 family 4 subfamily B member 1)
- ELAVL1 (ELAV like RNA binding protein 1)
- FBN2 (fibrillin 2)
- G0S2 (G0/G1 switch 2)
- HPGD (15-hydroxyprostaglandin dehydrogenase)
- IL1B (interleukin 1 beta)
- MB (myoglobin)
- NID1 (nidogen 1)
- PTPRZ1 (protein tyrosine phosphatase receptor type Z1)
- RGS1 (regulator of G protein signaling 1)
- XIST (X inactive specific transcript)
